Organism: Homo sapiens
Source: Harmonizome dataset LINCS L1000 CMAP Signatures of Differentially Expressed Genes for Small Molecules
Set type: small molecule perturbation
Association: gene-small molecule associations by differential expression of gene following small molecule perturbation
Measurement: gene expression by L1000 assay

Increased expression (176):
ZNF91 CXADR NMU SLC7A8 CD93 COL3A1 ITFG1 ADCY1 H3C10 SCG2 H2BC12L RNASET2 COL9A2 RARRES2 DUSP6 FEZ1 ZSCAN18 RGCC PCSK1 CD163 ZNF304 ETHE1 SPINK4 AQP1 FCER1G
ANGPTL2 ERLIN2 RNASE6 IGL LAMP3 TMEM176B SERPINF1 PRKAR2B ABCF3 SERPINB2 CDKN1A HLA-E TPP1 ERBB4 MXRA5 CPB1 H1-2 CDK5R1 NELL2 PDGFRA NCDN TRIM2 PAK6 EGR1 EPHX1
PTGER4 MS4A4A CALB1 TWIST1 RNF128 IFITM1 TMEM158 ACKR3 ATP1B2 APOC1 CRABP2 SLC6A8 PCOLCE PCLO GJA1 HLA-DQA1 NOX4 OLFM1 IL13RA2 GM2A CA2 ADGRF5 DKK3 H2BC12 MICB
BEX4 H2BC21 CTSK NID1 ALDH5A1 TENT5A TPGS2 C1QB CXCR4 SULF1 CD9 NDUFB5 RGS1 AKR7A3 LOC100507397 SSPN CPE PARM1 PRSS21 NRGN H2AC6 CHERP ADIRF SPON1 CTSC
ZNF331 SLC1A3 NQO1 CXCL9 FAM131A JAG1 PAX6 HSPA6 COL6A3 AGT SLC2A3 A2M GPM6A PLTP SPDEF CEBPD CCL5 GPC4 SERPINI1 SEZ6L2 KCNJ2 CCR1 MAFF GSTT1 TGFB1
GLUL H2BC5 1060P11.3 PPP1R16B PEG3 APOE TOX ESR1 NDFIP1 ISYNA1 NR4A2 ST18 RPL31 GPNMB PNMA8A EGFL6 COL11A1 VWA5A AIF1 CHI3L1 GAD1 APOC2 C1QA METRN PTPRN2
LYZ TYROBP CCNA1 KLK10 COLEC12 MAN1C1 ITM2A TFAP2A CXCL11 PTGS1 CCL8 CD74 IGFBP5 CXCL10 ZNF551 CA11 SCG5 CES2 HSP90B1 ADA2 FCGR1BP ZNF264 LPCAT4 SNX10 CDC50B
ORAI2

Decreased expression (119):
- ABL1 (ABL proto-oncogene 1, non-receptor tyrosine kinase)
- ACSL3 (acyl-CoA synthetase long chain family member 3)
- ACTA1 (actin alpha 1, skeletal muscle)
- ACTC1 (actin alpha cardiac muscle 1)
- ADGRG2 (adhesion G protein-coupled receptor G2)
- AK1 (adenylate kinase 1)
- AKR1B10 (aldo-keto reductase family 1 member B10)
- ALCAM (activated leukocyte cell adhesion molecule)
- AMD1 (adenosylmethionine decarboxylase 1)
- ANXA2P2 (annexin A2 pseudogene 2)
- ANXA3 (annexin A3)
- AOPEP (aminopeptidase O (putative))
- ARHGEF12 (Rho guanine nucleotide exchange factor 12)
- ASF1A (anti-silencing function 1A histone chaperone)
- ATF1 (activating transcription factor 1)
- ATF5 (activating transcription factor 5)
- ATP1B1 (ATPase Na+/K+ transporting subunit beta 1)
- BIN1 (bridging integrator 1)
- BLMH (bleomycin hydrolase)
- CBR3 (carbonyl reductase 3)
- CD24 (CD24 molecule)
- CD58 (CD58 molecule)
- CD59 (CD59 molecule (CD59 blood group))
- CDC25B (cell division cycle 25B)
- CDH2 (cadherin 2)
- CENPU (centromere protein U)
- CEP170 (centrosomal protein 170)
- CKS2 (CDC28 protein kinase regulatory subunit 2)
- CNN1 (calponin 1)
- CRISP3 (cysteine rich secretory protein 3)
- CRISPLD2 (cysteine rich secretory protein LCCL domain containing 2)
- CSGALNACT1 (chondroitin sulfate N-acetylgalactosaminyltransferase 1)
- CYP1B1 (cytochrome P450 family 1 subfamily B member 1)
- DES (desmin)
- DKK1 (dickkopf Wnt signaling pathway inhibitor 1)
- DLC1 (DLC1 Rho GTPase activating protein)
- DPYSL2 (dihydropyrimidinase like 2)
- EIF4E (eukaryotic translation initiation factor 4E)
- ENTPD4 (ectonucleoside triphosphate diphosphohydrolase 4)
- GALE (UDP-galactose-4-epimerase)
- GRB10 (growth factor receptor bound protein 10)
- GYG1 (glycogenin 1)
- H1-0 (H1.0 linker histone)
- HMGB1 (high mobility group box 1)
- HOXA5 (homeobox A5)
- HOXC6 (homeobox C6)
- HPF1 (histone PARylation factor 1)
- HSPA8 (heat shock protein family A (Hsp70) member 8)
- IER3 (immediate early response 3)
- KRT7 (keratin 7)
- LXN (latexin)
- MAB21L2 (mab-21 like 2)
- MAP1B (microtubule associated protein 1B)
- MBNL1 (muscleblind like splicing regulator 1)
- MET (MET proto-oncogene, receptor tyrosine kinase)
- MGP (matrix Gla protein)
- MICALL1 (MICAL like 1)
- MPZL1 (myelin protein zero like 1)
- MTHFD2 (methylenetetrahydrofolate dehydrogenase (NADP+ dependent) 2, methenyltetrahydrofolate cyclohydrolase)
- MYBPC1 (myosin binding protein C1)
- MYO10 (myosin X)
- NEDD4 (NEDD4 E3 ubiquitin protein ligase)
- NEK7 (NIMA related kinase 7)
- NIBAN1 (niban apoptosis regulator 1)
- NKX3-1 (NK3 homeobox 1)
- NNMT (nicotinamide N-methyltransferase)
- NPY (neuropeptide Y)
- PARP2 (poly(ADP-ribose) polymerase 2)
- PAX8 (paired box 8)
- PCM1 (pericentriolar material 1)
- PDS5A (PDS5 cohesin associated factor A)
- POLE2 (DNA polymerase epsilon 2, accessory subunit)
- PPP1R12A (protein phosphatase 1 regulatory subunit 12A)
- PPP3CA (protein phosphatase 3 catalytic subunit alpha)
- PROM1 (prominin 1)
- PSMD14 (proteasome 26S subunit, non-ATPase 14)
- PSMG1 (proteasome assembly chaperone 1)
- PUF60 (poly(U) binding splicing factor 60)
- RARRES1 (retinoic acid receptor responder 1)
- RASA1 (RAS p21 protein activator 1)
- RCAN1 (regulator of calcineurin 1)
- RDX (radixin)
- S100A7 (S100 calcium binding protein A7)
- SFN (stratifin)
- SFRP1 (secreted frizzled related protein 1)
- SLC25A4 (solute carrier family 25 member 4)
- SLC26A2 (solute carrier family 26 member 2)
- SLC35F2 (solute carrier family 35 member F2)
- SLC5A6 (solute carrier family 5 member 6)
- SLC7A1 (solute carrier family 7 member 1)
- SLIT2 (slit guidance ligand 2)
- SLN (sarcolipin)
- SLPI (secretory leukocyte peptidase inhibitor)
- SMC4 (structural maintenance of chromosomes 4)
- SRSF3 (serine and arginine rich splicing factor 3)
- STMN1 (stathmin 1)
- SYNM (synemin)
- TACSTD2 (tumor associated calcium signal transducer 2)
- TBC1D4 (TBC1 domain family member 4)
- TCN1 (transcobalamin 1)
- TGFBR2 (transforming growth factor beta receptor 2)
- TLE1 (TLE family member 1, transcriptional corepressor)
- TMEM100 (transmembrane protein 100)
- TMPO (thymopoietin)
- TNS1 (tensin 1)
- TOP2A (DNA topoisomerase II alpha)
- TPM1 (tropomyosin 1)
- TRAK2 (trafficking kinesin protein 2)
- TRIM29 (tripartite motif containing 29)
- TSPYL5 (TSPY like 5)
- TST (thiosulfate sulfurtransferase)
- TUBB3 (tubulin beta 3 class III)
- TUBB4B (tubulin beta 4B class IVb)
- UBL3 (ubiquitin like 3)
- UCHL1 (ubiquitin C-terminal hydrolase L1)
- VCAN (versican)
- VRK1 (VRK serine/threonine kinase 1)
- ZDHHC6 (zDHHC palmitoyltransferase 6)
- ZWILCH (zwilch kinetochore protein)

Gene set: BRD-K19220233_JNK-9L_HA1E_24_h_1.11_um
